Rac-Gef Critical Intestinal Tumourigenesis GSE112261 1
Mus musculus, Enrichr library RNAseq Automatic GEO Signatures Mouse

Study: GSE112261
Set type: genes differentially expressed between conditions of a GEO RNA-seq study

Up-regulated or higher (248):
Ca13, Dis3, Snrpg, Bdh1, Pigo, Anks4b, Sh3rf2, Cdh24, Pnn, Pnp, Galnt1, Utp14b, Nme1, Otud6b, Efnb2, Ykt6, Zfp384, Myd88, Dph3, Tbrg4, Haus4, Hirip3, Aven, Hnrnpd, Nipal1,
Rtraf, U2af2, Pop1, Snf8, Hnrnph1, Gsta5, Lmnb1, Pradc1, Gfm1, B4galt5, Eif4a-ps4, Mtmr4, Csrp2, Ap4s1, Ubqln2, Ublcp1, Chd3, Tomm5, Ino80c, Sart3, Fhod1, Dsg1c, Gm15899, Mrps24, Mrps7,
BC030870, Cdc7, Pno1, Cntn5, Zrsr2, Hsph1, Armc6, Krt20, Trmt2a, Clca3a2, Usp1, Lsm6, Nop2, Nap1l1, Anapc4, Orc2, Sec16b, Tmem72, Dnaja1, Kcnk1, Hnrnpm, Inpp4b, Atpaf2, Rnps1, Smpd4,
Ccnyl1, Psmb5, Orc1, B3gnt3, Capza1, Ddx55, Nfyc, Cd44, Ccdc134, Mrpl37, Lrch2, Sod1, Tatdn2, Pkig, Bzw1, Nifk, Ddx51, Tomm22, Myo1a, Ivd, Psmd7, Slc2a4rg-ps, Rpl27, Thap6, Hspd1,
Rnf26, Tle6, Psmd13, Mgst3, Ppp1r1b, Nid2, Efnb3, Krt8, Muc17, Tmem254, Tarbp2, Tlcd1, Ccdc86, Gm10123, Fhl2, Bop1, Traip, Kti12, Prmt5, Apex1, Mtap, Coq4, Snhg16, Gcat, Trpm2,
Cdk2ap1, Usp16, Nrp1, Camk2b, Vil1, Slc7a7, Ahcy, Myb, Ugt1a6a, Col4a1, Dnajb13, Dnlz, Utp6, Prr22, Dcun1d5, H2ac13, Ddx20, Rps3a1, Tex261, Kif23, Cxxc1, Ada, Dennd5b, Gm3468, Tedc1,
Lmnb2, Pdss1, Heatr3, Pwwp3a, Aacs, Nherf1, Bak1, Lsm3, Cdo1, Tmem79, Polr2d, H3c8, Hspa8, Plk1, Smg5, Gpatch4, Ccar1, Exo1, Gsta1, H4c9, Mrpl18, Pramel46, Clca3b, Pif1, Cdc42ep5,
D8Ertd738e, Ddx39a, Aqp1, Cdr2, Gp1bb, Exosc2, Zbed4, Ebp, Nat10, Map2k3, Srsf6, Lta4h, Ahcyl, Col4a2, Farsa, Wdr4, Oxct1, Nup50, Nubp2, Myo19, Cep78, Psmd6, Wdr77, Cnnm4, Pnp2,
App, Klhdc4, Cep152, Ppp1r3e, Tomm40, Noxo1, Gm15387, Sfn, Mrps11, Ahsa1, Ppih, Ccdc137, Nbn, Cdc20, Ankle1, Gm42715, Larp7, Pitpna, Smn1, Bcas2, Ankrd13a, Pgp, Amd1, Golga7b, Serpinb1a,
Ddx21, Abcb1a, Srd5a1, Mvk, Cactin, Elovl1, Gpx1, Zscan4c, Tpm3, Enoph1, Nop10, Ncbp2, Grwd1, Daglb, Pthlh, Plpp2, Mns1, Neurl3, Dsc2, Pop5, Pole3, Ppp4r1, Tiam1

Down-regulated or lower (250):
1700025G04Rik, Abi3bp, Ablim2, Ace, Acox3, Adss1, Ahr, Aim2, Ak3, Akr1e1, Aldh1l2, Aldoc, Hap1, Arfgef3, Arrdc4, Atf5, Atf6, Atf7ip, Atp2a3, Babam2, Bbx, Bex3, Bex4, Bin2, Bnip5,
Bsg, C2, C3, Cacna2d2, Camk2n1, Capza1-ps1, Cbr1b, Cd1d2, Cd68, Cdc50b, Cdkn1a, Celsr1, Ces2a, Chac2, Chd5, Cimap1c, Clmn, Cntnap1, Col26a1, Cox6b2, Cpne7, Cth, Ctso, Cyb5r2, Cyp39a1,
Cyp4f13, Dach1, Dcxr, Ddit3, Defa24, Defa26, Defa3, Defa30, Dhrs7, Dnm1, Ech1, Efna3, Elapor2, Emp2, Enc1, Enpp5, Entpd3, Ephx1, Etnk2, Fat3, Fbxo15, Fgf9, Flot1, Fndc3b, Fry,
Fxyd5, Fxyd6, Fyn, Gaa, Gdf15, Ggnbp1, Ghitm, Gm11868, Gm13889, Gm15264, Gm15459, Gm20521, Gm2541, Gm27235, Gm2a, Gm3252, Gm3298, Gm3375, Gm3508, Gm3558, Gm3629, Gm3739, Gm43064, Gm5575, Gm5828,
Gm6039, Gm6123, Gm6356, Gm6682, Gm6733, Gm6828, Gm7224, Gm7887, Gm8750, Gm9765, Gmpr, Gng7, Gpt2, Gsta3, Gucy2c, H2af-ps2, Hdac11, Hebp1, Hgfac, Hip1, Ifi27, Ifitm6, Igfbp2, Igfbp4, Igsf10,
Il4ra, Irf7, Itpr1, Jak3, Kcnh2, Kcnq4, Kif16b, Klf10, Klf11, Lamb1, Lgmn, Loxl4, Lpp, Lrg1, Lrp1, Ltbp4, Ly6c1, Macrod1, Mansc1, Med13l, Mef2b, Mettl27, Mib2, Mmp7, Ms4a8a,
Muc3a, Naga, Neu1, Nfil3, Niban1, Nlgn2, Nnt, Notch3, Nr1d1, Nt5e, Nudt16, Nupr1, Oaz2-ps, Ogdhl, Osbpl1a, Osbpl5, Otub2, Pbx4, Pcsk1, Pde9a, Peli2, Peli3, Phyhd1, Pianp, Pik3c2g,
Pkd2l1, Pklr, Plekhb1, Plekhb2, Pm20d1, Ppargc1a, Ppic, Prex1, Primpol, Prpf40b, Prxl2a, Tep1, Ptp4a3, Ptprg, Rab11fip4, Ralgapa2, Rdm1, Reg4, Renbp, Rfx4, Rhbdd1, Rassf4, Rnf26rt, Rnf32, Rorc,
Rps13-ps1, Rps15a-ps2, Rps15a-ps8, Rps3a2, Rps3a3, Rtn4r, Rtp4, Rtraf-ps, Ryr1, Sat1, Scarb2, Sdc2, Selenom, Sema3c, Sema6a, Sesn2, Sh3tc2, Sil1, Slc16a11, Slc4a4, Slc7a3, Smyd3, Socs2, Socs3, Sox9,
Stbd1, Stom, Sult2b1, Syt17, Tap1, Tceal9, Tgfbi, Tmie, Tnfaip2, Tpm3-rs7, Trappc6a, Tspan2, Tstd1, Tulp2, Tvp23b, Txnip, Ubr2, Unc5b, Upk3b, Ush1c, Vopp1, Vps13c, Wbp2, Xylt1, Zan
